Gene set: 4-Benzylpyridine
Species: Homo sapiens
Database: Enrichr library Proteomics Drug Atlas 2023
Set type: proteins whose abundance changes after treatment with a compound
Resource: https://www.nature.com/articles/s41587-022-01539-0

Up-regulated or higher (145):
- MYL9 (myosin light chain 9)
- ZNF511 (zinc finger protein 511)
- ZNF740 (zinc finger protein 740)
- ZNF28 (zinc finger protein 28)
- AGTPBP1 (ATP/GTP binding carboxypeptidase 1)
- COL6A6 (collagen type VI alpha 6 chain)
- ZNF805 (zinc finger protein 805)
- PGK2 (phosphoglycerate kinase 2)
- PEX2 (peroxisomal biogenesis factor 2)
- RHBDD1 (rhomboid domain containing 1)
- SEC14L4 (SEC14 like lipid binding 4)
- RNF220 (ring finger protein 220)
- PCTP (phosphatidylcholine transfer protein)
- HEMK2 (HemK methyltransferase 2, ETF1 glutamine and histone H4 lysine)
- MADD (MAP kinase activating death domain)
- FBXO41 (F-box protein 41)
- AP4M1 (adaptor related protein complex 4 subunit mu 1)
- HOXA10 (homeobox A10)
- SEMG1 (semenogelin 1)
- PPP1R15B (protein phosphatase 1 regulatory subunit 15B)
- ALG13 (ALG13 UDP-N-acetylglucosaminyltransferase subunit)
- ACVR1B (activin A receptor type 1B)
- UBE2L6 (ubiquitin conjugating enzyme E2 L6)
- SLC10A4 (solute carrier family 10 member 4)
- CNTLN (centlein)
- RUNX2 (RUNX family transcription factor 2)
- NOP10 (NOP10 ribonucleoprotein)
- ZIC5 (Zic family zinc finger 5)
- ABCA13 (ATP binding cassette subfamily A member 13)
- LRP4 (LDL receptor related protein 4)
- CHST3 (carbohydrate sulfotransferase 3)
- LOXL2 (lysyl oxidase like 2)
- RGS12 (regulator of G protein signaling 12)
- PPP1R2B (PPP1R2 family member B)
- NR1D2 (nuclear receptor subfamily 1 group D member 2)
- FCHSD2 (FCH and double SH3 domains 2)
- HDAC4 (histone deacetylase 4)
- NME4 (NME/NM23 nucleoside diphosphate kinase 4)
- PDE8A (phosphodiesterase 8A)
- TCP11L2 (t-complex 11 like 2)
- NECAB3 (N-terminal EF-hand calcium binding protein 3)
- RBM48 (RNA binding motif protein 48)
- CEP128 (centrosomal protein 128)
- RIPK4 (receptor interacting serine/threonine kinase 4)
- WDR20 (WD repeat domain 20)
- SLC16A6 (solute carrier family 16 member 6)
- TENT2 (terminal nucleotidyltransferase 2)
- COPRS (coordinator of PRMT5 and differentiation stimulator)
- ELK1 (ETS transcription factor ELK1)
- YPEL5 (yippee like 5)
- AGAP2 (ArfGAP with GTPase domain, ankyrin repeat and PH domain 2)
- MRM1 (mitochondrial rRNA methyltransferase 1)
- RPE (ribulose-5-phosphate-3-epimerase)
- AASDH (aminoadipate-semialdehyde dehydrogenase)
- HYPK (huntingtin interacting protein K)
- TAF1D (TATA-box binding protein associated factor, RNA polymerase I subunit D)
- CCAR2 (cell cycle and apoptosis regulator 2)
- FKBP1A (FKBP prolyl isomerase 1A)
- SLC38A1 (solute carrier family 38 member 1)
- KCTD5 (potassium channel tetramerization domain containing 5)
- NEK3 (NIMA related kinase 3)
- COPS7B (COP9 signalosome subunit 7B)
- AHI1 (Abelson helper integration site 1)
- ZNF711 (ZFX family zinc finger ZNF711)
- COL2A1 (collagen type II alpha 1 chain)
- AGO2 (argonaute RISC catalytic component 2)
- ANKRD10 (ankyrin repeat domain 10)
- RPL27 (ribosomal protein L27)
- AMDHD1 (amidohydrolase domain containing 1)
- DOHH (deoxyhypusine hydroxylase)
- AFAP1L1 (actin filament associated protein 1 like 1)
- TRAK1 (trafficking kinesin protein 1)
- CHST12 (carbohydrate sulfotransferase 12)
- KMT2B (lysine methyltransferase 2B)
- NUDT14 (nudix hydrolase 14)
- SARDH (sarcosine dehydrogenase)
- BBS9 (Bardet-Biedl syndrome 9)
- FN1 (fibronectin 1)
- SZT2 (SZT2 subunit of KICSTOR complex)
- BACH2 (BACH transcriptional regulator 2)
- ASTE1 (asteroid structure-specific endonuclease 1)
- TTC39A (tetratricopeptide repeat domain 39A)
- RAB40C (RAB40C, member RAS oncogene family)
- MOSPD2 (motile sperm domain containing 2)
- ZNF268 (zinc finger protein 268)
- CACNA2D2 (calcium voltage-gated channel auxiliary subunit alpha2delta 2)
- HECA (HECA ribonucleoprotein granule regulator)
- ALG10B (ALG10 alpha-1,2-glucosyltransferase B)
- PIP4P2 (phosphatidylinositol-4,5-bisphosphate 4-phosphatase 2)
- TTLL4 (tubulin tyrosine ligase like 4)
- TRIM8 (tripartite motif containing 8)
- SLC6A9 (solute carrier family 6 member 9)
- NPHP1 (nephrocystin 1)
- ELFN1 (extracellular leucine rich repeat and fibronectin type III domain containing 1)
- ARNT2 (aryl hydrocarbon receptor nuclear translocator 2)
- TFAP2E (transcription factor AP-2 epsilon)
- SNX21 (sorting nexin family member 21)
- ZGRF1 (zinc finger GRF-type containing 1)
- ZNF587 (zinc finger protein 587)
- BAD (BCL2 associated agonist of cell death)
- SUPT3H (SPT3 homolog, SAGA and STAGA complex component)
- SLC38A5 (solute carrier family 38 member 5)
- SET (SET nuclear proto-oncogene)
- CCNY (cyclin Y)
- CBY1 (chibby 1, beta catenin antagonist)
- ALG12 (ALG12 alpha-1,6-mannosyltransferase)
- PIK3AP1 (phosphoinositide-3-kinase adaptor protein 1)
- MAGEA6 (MAGE family member A6)
- VWA5B2 (von Willebrand factor A domain containing 5B2)
- NR1H2 (nuclear receptor subfamily 1 group H member 2)
- CCPG1 (cell cycle progression 1)
- SLC6A17 (solute carrier family 6 member 17)
- RPP21 (ribonuclease P subunit p21)
- HPX (hemopexin)
- ZNF205 (zinc finger protein 205)
- IFT70A (intraflagellar transport 70A)
- CROCC2 (ciliary rootlet coiled-coil, rootletin family member 2)
- DIPK1B (divergent protein kinase domain 1B)
- ZNF428 (zinc finger protein 428)
- MED30 (mediator complex subunit 30)
- SEMA6B (semaphorin 6B)
- POTEE (POTE ankyrin domain family member E)
- ATG101 (autophagy related 101)
- HKDC1 (hexokinase domain containing 1)
- TRIM11 (tripartite motif containing 11)
- UNC13B (unc-13 homolog B)
- ALKBH5 (alkB homolog 5, RNA demethylase)
- MAST4 (microtubule associated serine/threonine kinase family member 4)
- PIGA (phosphatidylinositol glycan anchor biosynthesis class A)
- DIXDC1 (DIX domain containing 1)
- PPM1L (protein phosphatase, Mg2+/Mn2+ dependent 1L)
- FIS1 (fission, mitochondrial 1)
- GK (glycerol kinase)
- AP1S2 (adaptor related protein complex 1 subunit sigma 2)
- KPTN (kaptin, actin binding protein)
- ARHGEF28 (Rho guanine nucleotide exchange factor 28)
- HMBOX1 (homeobox containing 1)
- CYBC1 (cytochrome b-245 chaperone 1)
- TET2 (tet methylcytosine dioxygenase 2)
- VWA3B (von Willebrand factor A domain containing 3B)
- DDX11 (DEAD/H-box helicase 11)
- NEMP1 (nuclear envelope integral membrane protein 1)
- TTYH3 (tweety family member 3)
- PRAME (PRAME nuclear receptor transcriptional regulator)
- FGFR1OP2 (FGFR1 oncogene partner 2)

Down-regulated or lower (146):
ACAP3 AGAP1 AP5B1 APOBEC3G ARID5B ARMCX5 ATG4A ATXN1L AZGP1 AZI2 B4GALNT1 B9D1 BAK1 BFAR BLOC1S5 BRSK2 CA8 CAPRIN2 CASP10 CCN3 CCNDBP1 CEP295 CHPF2 CIB1 CILP2
CLCN2 CREG1 CRPPA CSGALNACT2 CTSB CUL7 DENND1A DGCR2 DGKE DHRS3 DHTKD1 DOP1A DRC4 DYNLT3 ELP6 ETS1 EWSR1 F8A1 FABP6 FBXO17 FGFBP1 FKBP7 FURIN FZR1 GAREM1
GLRX5 GPATCH3 HAL HINT3 HIPK2 HNRNPA1 HOMEZ IER3IP1 IFITM3 IGFBP5 INPP5J INVS KANK3 KCNN4 KDELR1 KDM4B KLHL20 KLHL23 KRT222 LRRC46 LYPD3 MANEA MANEAL MAP3K1 MEF2A
MIEN1 MIF4GD MOCS2 MYO1G NFKBIL1 NKAPD1 NME6 NOLC1 NOMO1 OBSL1 OPA3 ORMDL1 PDE3B PEX16 PEX5 PHF12 PKHD1L1 PLEKHA3 PYGM RALGAPA2 RASA4 RASGRP2 RBM23 RFX3 RGL2
RGL3 RMDN2 RNF41 ROBO3 SCYL3 SEC14L1 SERINC1 SERINC3 SERINC5 SEZ6L2 SLC12A5 SLC38A7 SLC9A1 SMOX SNRNP35 SNTB1 SNX29 TBC1D13 TIGD2 TMEM94 TMOD1 TMUB1 TOMM40L TPGS1 TRAF3IP2
TRIB3 TRIM35 TRMT2B TSLIG1 TYRO3 UBE2G2 UFC1 UHMK1 UNC13A UQCR10 VMA21 WASHC3 WDR19 WNT16 ZC3H10 ZDHHC2 ZNF160 ZNF169 ZNF397 ZNF503 ZNRF2
